Sex Interferons Immunometabolism Bulkrna-Seq GSE145229 1
Homo sapiens, Enrichr library RNAseq Automatic GEO Signatures Human

Study: GSE145229
Set type: genes differentially expressed between conditions of a GEO RNA-seq study

Up-regulated or higher (250):
LPO, MARCHF2, ZKSCAN3, TANGO2, RP4-569D19.5, TERF2, FAXDC2, BTBD9, CCDC141, TRPM3, DOCK7, STARD9, NR1I3, TCF7L1, DDX51, CLCN2, ITGA2, TRPM1, PDE7B, CADM1, AKR1B10P2, PRRG3, NMNAT1, BCORP1, KLHL35,
PRXL2A, GMPPB, MTO1, PSG2, CXXC4, MYT1L, EML1, IRAK1BP1, CARD14, THBS1, SPG7, TRMT9B, NLRP8, MLANA, ZNF302, RP11-820K3.3, FBXO36, ZNF726, PHLDA1, ZFP30, SLC4A1, MOG, SHMT1, CREB3L1, OPA3,
EHMT1, NDUFA9, FITM2, P3H1, TNFRSF13C, NCALD, RP5-1198O20.5, MSX1, DENND2A, AC005086.2, PLEKHM1P1, TSSC2, SPACA9, METTL22, ZNF835, ZNRF3, ZNF19, GPR12, SLC30A4, VPS37C, LCMT2, RPAP1, SLC4A5, IL40, CATSPERG,
ARFGEF3, RP11-277P12.6, SLC25A45, BCAS4, UTP11, ZNF554, SLC2A5, RPGRIP1L, HLA-DQA1, NUP43, APOOL, USP9Y, RPS4Y1, ZBTB8B, POMGNT1, AC092933.4, KCP, DBIL5P2, IFT38, ARHGEF26, CHST5, GJC1, FANCI, EBPL, CCDC180,
APBB2, ZNF662, LIPG, FNTB, L3MBTL4, PCBD2, ODCP, FCRL2, SGO2, DISP2, ASF1B, CYB5R3, PXMP4, COMMD9, TRIM16L, LTBR, MRPL52, GATD1, RP11-192H23.4, GPM6A, SLC35D4, BMPR1B, RP11-365F18.3, CXCL14, SPIRE2,
DMC1, KLF16, TOMM40, ZNF556, ZBTB3, ZNF121, MAPKAPK5, TRPV1, ZFY, FAM3B, KDM5D, ANOS2P, GTF2IP12, KAT7, C19orf12, LGMN, RP11-536C10.3, RAB12, CTD-3105H18.14, AC006509.7, CYP4F8, CCDC198, FLCN, IBA57, INSYN1,
DHRS2, BCL2L2-PABPN1, COPS7B, WFDC1, CDH19, RABEPK, TMEM78, DDX3Y, RBP1, UTY, RP11-597D13.7, C1orf167, CYP8B1, ACTR3B, FGF23, ETFB, BAP1, DEFA3, IGHVII-30-43, LETMD1, COL6A3, ZPR1, AF111168.1, NPHP1, NME6,
PLLP, SINHCAFP3, GPR137C, EIF1AY, GPR161, OXA1L, CTA-440B3.1, PRKY, ABHD8, MAN1B1, CHST12, NEK2, NEUROD1, NANOGP1, COLEC11, IRGQ, COMMD4, CHRNA5, SCUBE1, TSPAN10, FAM221A, RP11-2I17.1, DEFA4, PRND, NUDT22,
SULT1E1, DPH1, RPL6P27, XPNPEP3, PFKM, CNKSR3, SLC38A9, TONSL, NPM1P40, COL6A6, KIF18B, NEDD4L, PSMG4, ADGRG2, SEC22C, ZNF567, FAAP20, PCDH9, APOE, ARL17A, TXLNGY, RPL12P38, CNPY2, ZNHIT1, KICS2,
ABCA13, RTBDN, ZBTB8A, BSPRY, CABYR, AP5S1, NANOG, DIRAS2, PLEKHH2, SCAI, CACNA1A, MAN2A2, OTUD7B, RP11-648O15.1, RASA4, KMO, TSGA13, ZNF584, COQ4, SLC38A7, MICOS13, ABCA6, RP3-499B10.3, ZIM3, SPATS2

Down-regulated or lower (250):
ABHD13, AC005517.3, ACSL4, ACSL5, AKIRIN2, ANAPC4, ARB2A, ARHGAP18, ARL2BP, ARL5A, ATP6V1C1, BANK1, BST1, BTK, C1orf162, C9orf72, CAPN13, CCL23, CCNE2, CD101, CD160, CD2AP, CD52, CDK14, CDKN2A,
CDKN3, CHKB-CPT1B, CMC1, CMIP, CMPK2, CMTM6, CMTM8, CNBP, CNTRL, CPEB2, CREB5, CSGALNACT2, CSTF2, CTD-2369P2.12, CYB5B, CYRIB, CYSLTR2, CYTIP, DCC, DDX54, DDX60, DDX60L, DHX58, EFR3A, EIF1AX,
EIF2AK2, EIF4E3, ENDOD1, EOMES, EPSTI1, ERCC5, ERO1A, EZR, F5, FCGR3A, FKBP3, FKBP5, FLVCR2, FOXH1, FRG1, FTH1P15, GALNT3, GIMAP4, GOLM2, GPAT3, GPRIN3, GSKIP, GTF2IP1, GTF3C3, HERC2P2,
HERC5, HGF, HLA-DPA1, HLA-DRB3, HMGB1P3, HMGB2, HNRNPA2B1, HNRNPA3, HNRNPH3, HPGD, HSPA1A, HTATSF1, IFI16, IFI44, IFI44L, IFIT1, IFIT2, IFIT5, IFITM1, IFNGR1, IL18R1, IL18RAP, IL1R1, INTS13, IQSEC2,
ITGB7, IVNS1ABP, JAK2, KAZN, KDM6A, KLF6, KRT23, LAP3, LMNB1, LRRN1, MAP2K6, MAP4K4, MECP2, MEGF9, MICU2, MIER1, MT-ATP6, MT-CO1, MT-ND4, MT-ND4L, MT2A, MTATP6P1, MTND4P12, MX1, MYADM,
NAMPT, NAP1L1P1, NBN, NDFIP2, NMI, NT5E, OAS2, OAS3, OASL, OLFM2, OSBPL3, OSTF1, PABPN1, PALM2AKAP2, PANX1, PARP9, PDCD6IP, PDE7A, PDIA3, PDLIM1, PET117, PGM1, PHF12, PLAUR, PLP2,
PNRC1, PPBP, PPP1R16B, PPP4R1L, PRKACB, PRKDC, PRKX, PRNP, PRPF18, PRPF38B, PSMA3, PTP4A1, PTPN22, PTPRA, PXK, PYROXD2, QPCT, RALB, RANBP9, RASSF3, RBAK, RCBTB1, RDH14, RGPD2, RGS1,
RIGI, RNASE2, RNASE3, RNF144A, RNF213, RP11-384K6.6, RP11-3J10.7, RP11-466H18.1, RP11-619A10.1, RP2, RPS4X, RSAD2, RSBN1, RUNX1, RUSF1, RWDD4P2, SAMD9, SAMD9L, SAMHD1, SEPTIN6, SERPING1, SGMS1, SH3KBP1, SHFL, SIGLEC14,
SLC25A26, SLC25A36, SLC2A3, SLC30A1, SLC38A1, SLC39A6, SLCO4C1, SLTM, SMARCD3, SNRNP48, SP100, SPATA13, SPNS3, SRGN, SRPK1, SRSF5, STAT4, STK17B, STRAP, STX11, TCAIM, TFF3, TIMCC, TMED7, TMEM170B,
TMSB4X, TNFSF13B, TNNT1, TPM3, TRGC2, U2SURP, UBA3, UXS1, VAV3, WDFY3, XAF1, XPO4, YTHDF3, ZBTB1, ZC3H15, ZC3HAV1, ZFX, ZNF107, ZNF138, ZNF211, ZNF304, ZNF32, ZNF354A, ZNF516, ZNF638
